Pentadecanoyl EA
Homo sapiens, Enrichr library Proteomics Drug Atlas 2023

Set type: proteins whose abundance changes after treatment with a compound
Resource: https://www.nature.com/articles/s41587-022-01539-0

Up-regulated or higher (148):
- PECR (peroxisomal trans-2-enoyl-CoA reductase)
- CEP290 (centrosomal protein 290)
- CPAP (centrosome assembly and centriole elongation protein)
- RNF126 (ring finger protein 126)
- RFXAP (regulatory factor X associated protein)
- MCPH1 (microcephalin 1)
- PTRHD1 (peptidyl-tRNA hydrolase domain containing 1)
- ELL2 (elongation factor for RNA polymerase II 2)
- ZNF160 (zinc finger protein 160)
- BICRA (BRD4 interacting chromatin remodeling complex associated protein)
- FANCM (FA complementation group M)
- NOLC1 (nucleolar and coiled-body phosphoprotein 1)
- TANK (TRAF family member associated NFKB activator)
- CYB5A (cytochrome b5 type A)
- JMJD8 (jumonji domain containing 8)
- MKRN1 (makorin ring finger protein 1)
- RPLP1 (ribosomal protein lateral stalk subunit P1)
- AASS (aminoadipate-semialdehyde synthase)
- SLF1 (SMC5/6 complex localization factor 1)
- NF1 (neurofibromin 1)
- DCTPP1 (dCTP pyrophosphatase 1)
- PDCD5 (programmed cell death 5)
- PIP (prolactin induced protein)
- TIMM9 (translocase of inner mitochondrial membrane 9)
- SF3B4 (splicing factor 3b subunit 4)
- RMI2 (RecQ mediated genome instability 2)
- MED19 (mediator complex subunit 19)
- XRCC2 (X-ray repair cross complementing 2)
- BAG4 (BAG cochaperone 4)
- HINT2 (histidine triad nucleotide binding protein 2)
- GLRX5 (glutaredoxin 5)
- INO80D (INO80 complex subunit D)
- NADK (NAD kinase)
- ZNF124 (zinc finger protein 124)
- ENO1 (enolase 1)
- B4GALT3 (beta-1,4-galactosyltransferase 3)
- ERCC6 (ERCC excision repair 6, chromatin remodeling factor)
- NHSL1 (NHS like 1)
- AGGF1 (angiogenic factor with G-patch and FHA domains 1)
- ZBED2 (zinc finger BED-type containing 2)
- PCBD1 (pterin-4 alpha-carbinolamine dehydratase 1)
- MRPL12 (mitochondrial ribosomal protein L12)
- VSIR (V-set immunoregulatory receptor)
- ZNF175 (zinc finger protein 175)
- VPS37B (VPS37B subunit of ESCRT-I)
- RGN (regucalcin)
- HYPK (huntingtin interacting protein K)
- TIMM13 (translocase of inner mitochondrial membrane 13)
- PFDN1 (prefoldin subunit 1)
- ATG2A (autophagy related 2A)
- GALNT18 (polypeptide N-acetylgalactosaminyltransferase 18)
- CKS2 (CDC28 protein kinase regulatory subunit 2)
- SYN2 (synapsin II)
- IER2 (immediate early response 2)
- SCRN3 (secernin 3)
- CYLD (CYLD lysine 63 deubiquitinase)
- ABHD18 (abhydrolase domain containing 18)
- CHST14 (carbohydrate sulfotransferase 14)
- ZNF3 (zinc finger protein 3)
- TAF10 (TATA-box binding protein associated factor 10)
- GABPB1 (GA binding protein transcription factor subunit beta 1)
- DNAL4 (dynein axonemal light chain 4)
- FGFR1OP2 (FGFR1 oncogene partner 2)
- VPS37C (VPS37C subunit of ESCRT-I)
- ERH (ERH mRNA splicing and mitosis factor)
- CRY1 (cryptochrome circadian regulator 1)
- MED7 (mediator complex subunit 7)
- TPM3 (tropomyosin 3)
- LSM11 (LSM11, U7 small nuclear RNA associated)
- CALM2 (calmodulin 2)
- B4GALT2 (beta-1,4-galactosyltransferase 2)
- DUSP14 (dual specificity phosphatase 14)
- LRRIQ1 (leucine rich repeats and IQ motif containing 1)
- SPRTN (SprT-like N-terminal domain)
- DNAH5 (dynein axonemal heavy chain 5)
- ADGRF1 (adhesion G protein-coupled receptor F1)
- XYLT2 (xylosyltransferase 2)
- NAIF1 (nuclear apoptosis inducing factor 1)
- RPL37 (ribosomal protein L37)
- IQGAP2 (IQ motif containing GTPase activating protein 2)
- BACH2 (BACH transcriptional regulator 2)
- PWWP2A (PWWP domain containing 2A)
- FAN1 (FANCD2 and FANCI associated nuclease 1)
- SPTBN4 (spectrin beta, non-erythrocytic 4)
- CROCC2 (ciliary rootlet coiled-coil, rootletin family member 2)
- RWDD2A (RWD domain containing 2A)
- COPRS (coordinator of PRMT5 and differentiation stimulator)
- CACNB3 (calcium voltage-gated channel auxiliary subunit beta 3)
- JPT1 (Jupiter microtubule associated homolog 1)
- NAA38 (N-alpha-acetyltransferase 38, NatC auxiliary subunit)
- NFE2L3 (NFE2 like bZIP transcription factor 3)
- GTSF1 (gametocyte specific factor 1)
- PDGFC (platelet derived growth factor C)
- MED29 (mediator complex subunit 29)
- RPE (ribulose-5-phosphate-3-epimerase)
- ANAPC11 (anaphase promoting complex subunit 11)
- NOL3 (nucleolar protein 3)
- KLHL2 (kelch like family member 2)
- LRRC8B (leucine rich repeat containing 8 VRAC subunit B)
- RTRAF (RNA transcription, translation and transport factor)
- PYGM (glycogen phosphorylase, muscle associated)
- PACRGL (parkin coregulated like)
- SYNE1 (spectrin repeat containing nuclear envelope protein 1)
- MINDY4 (MINDY lysine 48 deubiquitinase 4)
- ZBTB20 (zinc finger and BTB domain containing 20)
- BBS10 (Bardet-Biedl syndrome 10)
- TSPAN5 (tetraspanin 5)
- FBXL20 (F-box and leucine rich repeat protein 20)
- COX5A (cytochrome c oxidase subunit 5A)
- CDC42EP2 (CDC42 effector protein 2)
- BMPR2 (bone morphogenetic protein receptor type 2)
- TPM4 (tropomyosin 4)
- JAK3 (Janus kinase 3)
- MRPL50 (mitochondrial ribosomal protein L50)
- ADAT2 (adenosine deaminase tRNA specific 2)
- TIPIN (TIMELESS interacting protein)
- BACE2 (beta-secretase 2)
- SGSH (N-sulfoglucosamine sulfohydrolase)
- MCL1 (MCL1 apoptosis regulator, BCL2 family member)
- PTMA (prothymosin alpha)
- CPN1 (carboxypeptidase N subunit 1)
- UQCRB (ubiquinol-cytochrome c reductase binding protein)
- PER2 (period circadian regulator 2)
- ARHGEF40 (Rho guanine nucleotide exchange factor 40)
- FNIP1 (folliculin interacting protein 1)
- GLG1 (golgi glycoprotein 1)
- GGT7 (gamma-glutamyltransferase 7)
- KMT2B (lysine methyltransferase 2B)
- DDX60L (DExD/H-box 60 like)
- SMN1 (survival of motor neuron 1, telomeric)
- CEP70 (centrosomal protein 70)
- ZKSCAN2 (zinc finger with KRAB and SCAN domains 2)
- AKAP6 (A-kinase anchoring protein 6)
- SPHK2 (sphingosine kinase 2)
- MTFMT (mitochondrial methionyl-tRNA formyltransferase)
- UBN1 (ubinuclein 1)
- RIPK4 (receptor interacting serine/threonine kinase 4)
- RARG (retinoic acid receptor gamma)
- UQCRH (ubiquinol-cytochrome c reductase hinge protein)
- BSN (bassoon presynaptic cytomatrix protein)
- POLR2I (RNA polymerase II subunit I)
- SLC61A1 (solute carrier family 61 member 1)
- CCDC91 (coiled-coil domain containing 91)
- PAIP2 (poly(A) binding protein interacting protein 2)
- ZNF205 (zinc finger protein 205)
- COL6A2 (collagen type VI alpha 2 chain)
- ANP32A (acidic nuclear phosphoprotein 32 family member A)
- VASN (vasorin)

Down-regulated or lower (145):
- ABHD3 (abhydrolase domain containing 3, phospholipase)
- AHI1 (Abelson helper integration site 1)
- ALG14 (ALG14 UDP-N-acetylglucosaminyltransferase subunit)
- AMPD1 (adenosine monophosphate deaminase 1)
- ANKLE1 (ankyrin repeat and LEM domain containing 1)
- AP5B1 (adaptor related protein complex 5 subunit beta 1)
- ARHGEF17 (Rho guanine nucleotide exchange factor 17)
- ARHGEF4 (Rho guanine nucleotide exchange factor 4)
- ATG4A (autophagy related 4A cysteine peptidase)
- BBS4 (Bardet-Biedl syndrome 4)
- BCLAF3 (BCLAF1 and THRAP3 family member 3)
- BRWD1 (bromodomain and WD repeat domain containing 1)
- BTBD10 (BTB domain containing 10)
- C2CD3 (C2 domain containing 3 centriole elongation regulator)
- C4BPA (complement component 4 binding protein alpha)
- C5 (complement C5)
- CBX7 (chromobox 7)
- CCDC28A (coiled-coil domain containing 28A)
- CCNDBP1 (cyclin D1 binding protein 1)
- CCNE1 (cyclin E1)
- CCT6B (chaperonin containing TCP1 subunit 6B)
- CDC42EP3 (CDC42 effector protein 3)
- CDK18 (cyclin dependent kinase 18)
- CEP76 (centrosomal protein 76)
- CFAP58 (cilia and flagella associated protein 58)
- CFD (complement factor D)
- CHRD (chordin)
- CILP2 (cartilage intermediate layer protein 2)
- CNKSR1 (connector enhancer of kinase suppressor of Ras 1)
- CNTRL (centriolin)
- CORO2B (coronin 2B)
- CPEB2 (cytoplasmic polyadenylation element binding protein 2)
- DECR2 (2,4-dienoyl-CoA reductase 2)
- DST (dystonin)
- EMP3 (epithelial membrane protein 3 (MAM blood group))
- ENPP5 (ectonucleotide pyrophosphatase/phosphodiesterase family member 5)
- EPHX4 (epoxide hydrolase 4)
- EPN3 (epsin 3)
- FADS1 (fatty acid desaturase 1)
- FAR1 (fatty acyl-CoA reductase 1)
- FBRSL1 (fibrosin like 1)
- FBXO44 (F-box protein 44)
- FDFT1 (farnesyl-diphosphate farnesyltransferase 1)
- FGA (fibrinogen alpha chain)
- FGB (fibrinogen beta chain)
- FGG (fibrinogen gamma chain)
- GIGYF1 (GRB10 interacting GYF protein 1)
- GJB3 (gap junction protein beta 3)
- GOLGA4 (golgin A4)
- GOLGA7 (golgin A7)
- GREB1 (growth regulating estrogen receptor binding 1)
- HBA1 (hemoglobin subunit alpha 1)
- HBB (hemoglobin subunit beta)
- HMGCS1 (3-hydroxy-3-methylglutaryl-CoA synthase 1)
- HPX (hemopexin)
- HSD17B7 (hydroxysteroid 17-beta dehydrogenase 7)
- IDI1 (isopentenyl-diphosphate delta isomerase 1)
- IFT70A (intraflagellar transport 70A)
- IGFBP5 (insulin like growth factor binding protein 5)
- IQCJ-SCHIP1 (IQCJ-SCHIP1 readthrough)
- KDM6A (lysine demethylase 6A)
- KIAA0513 (KIAA0513)
- KLHDC3 (kelch domain containing 3)
- KLHL22 (kelch like family member 22)
- LAMA5 (laminin subunit alpha 5)
- LAMTOR3 (late endosomal/lysosomal adaptor, MAPK and MTOR activator 3)
- LRP1 (LDL receptor related protein 1)
- MAP3K21 (mitogen-activated protein kinase kinase kinase 21)
- MCTP2 (multiple C2 and transmembrane domain containing 2)
- MED22 (mediator complex subunit 22)
- MID2 (midline 2)
- MIER2 (MIER family member 2)
- MSMO1 (methylsterol monooxygenase 1)
- NAT9 (N-acetyltransferase 9)
- NDFIP2 (Nedd4 family interacting protein 2)
- NEBL (nebulette)
- NECTIN1 (nectin cell adhesion molecule 1)
- NEIL1 (nei like DNA glycosylase 1)
- NOTCH3 (notch receptor 3)
- NTN1 (netrin 1)
- NUDT7 (nudix hydrolase 7)
- OTC (ornithine transcarbamylase)
- P4HA1 (prolyl 4-hydroxylase subunit alpha 1)
- PAXIP1 (PAX interacting protein 1)
- PEX13 (peroxisomal biogenesis factor 13)
- PIK3CD (phosphatidylinositol-4,5-bisphosphate 3-kinase catalytic subunit delta)
- PIM1 (Pim-1 proto-oncogene, serine/threonine kinase)
- PKNOX1 (PBX/knotted 1 homeobox 1)
- PLEKHA2 (pleckstrin homology domain containing A2)
- PLIN2 (perilipin 2)
- PPM1L (protein phosphatase, Mg2+/Mn2+ dependent 1L)
- PPP1R3D (protein phosphatase 1 regulatory subunit 3D)
- PRR5 (proline rich 5)
- PUDP (pseudouridine 5'-phosphatase)
- RAB27B (RAB27B, member RAS oncogene family)
- RAPGEF2 (Rap guanine nucleotide exchange factor 2)
- RASSF5 (Ras association domain family member 5)
- RGS19 (regulator of G protein signaling 19)
- RNASEL (ribonuclease L)
- RNF19A (ring finger protein 19A, RBR E3 ubiquitin protein ligase)
- SCD (stearoyl-CoA desaturase)
- SEC14L1 (SEC14 like lipid binding 1)
- SEL1L3 (SEL1L family member 3)
- SERINC3 (serine incorporator 3)
- SFR1 (SWI5 dependent homologous recombination repair protein 1)
- SGSM1 (small G protein signaling modulator 1)
- SLC25A21 (solute carrier family 25 member 21)
- SLC45A4 (solute carrier family 45 member 4)
- SLC5A3 (solute carrier family 5 member 3)
- SLC6A8 (solute carrier family 6 member 8)
- SNX21 (sorting nexin family member 21)
- SRXN1 (sulfiredoxin 1)
- STARD3NL (STARD3 N-terminal like)
- STX16 (syntaxin 16)
- SUFU (SUFU negative regulator of hedgehog signaling)
- SYNE4 (spectrin repeat containing nuclear envelope family member 4)
- TANGO2 (transport and golgi organization 2 homolog)
- TCEA2 (transcription elongation factor A2)
- TLL2 (tolloid like 2)
- TMC4 (transmembrane channel like 4)
- TMCO6 (transmembrane and coiled-coil domains 6)
- TMEM41A (transmembrane protein 41A)
- TMEM51 (transmembrane protein 51)
- TNFRSF10D (TNF receptor superfamily member 10d)
- TNFRSF12A (TNF receptor superfamily member 12A)
- TOB1 (transducer of ERBB2, 1)
- TOR2A (torsin family 2 member A)
- TSKU (tsukushi, small leucine rich proteoglycan)
- TSPAN33 (tetraspanin 33)
- TSPOAP1 (TSPO associated protein 1)
- TTC39A (tetratricopeptide repeat domain 39A)
- TUBAL3 (tubulin alpha like 3)
- USP18 (ubiquitin specific peptidase 18)
- USP31 (ubiquitin specific peptidase 31)
- WIPI1 (WD repeat domain, phosphoinositide interacting 1)
- XBP1 (X-box binding protein 1)
- YY1AP1 (YY1 associated protein 1)
- ZBTB41 (zinc finger and BTB domain containing 41)
- ZFP37 (ZFP37 zinc finger protein)
- ZNF444 (zinc finger protein 444)
- ZNF445 (zinc finger protein 445)
- ZNF532 (zinc finger protein 532)
- ZNF548 (zinc finger protein 548)
- ZNF655 (zinc finger protein 655)
- ZSCAN32 (zinc finger and SCAN domain containing 32)
